AE-21-GE72_1uM
Homo sapiens, Harmonizome dataset NIBR DRUG-seq U2OS MoA Box Gene Expression Profiles

Dose=1uM, Ozagrel, Thromboxane Synthase Inhibitors targeting TBXAS1 (Novartis, 5282440)

Link: https://pubchem.ncbi.nlm.nih.gov/compound/5282440
Set type: drug perturbation
Association: gene-drug perturbation associations by differential expression of gene following drug perturbation
Measurement: gene expression by RNA-seq

Increased expression (3):
ARF6, APEX1, TIMP1
